Organism: Homo sapiens
Source: Enrichr library LINCS L1000 Chem Pert
Set type: genes differentially expressed after treatment with a drug or compound
Resource: https://clue.io/

Up-regulated or higher (19):
GAS2 HOXA11 CRTC3 AHNAK CRIM1 ARHGAP35 SPPL2B APEH BRAP ATXN7L1 ASMT BHLHE40 CARMIL1 SLC38A7 ERBIN NFX1 RBM6 FZD1 DNASE1L1

Down-regulated or lower (16):
- KCNB1 (potassium voltage-gated channel subfamily B member 1)
- CREBBP (CREB binding lysine acetyltransferase)
- CASP2 (caspase 2)
- TMCO1 (transmembrane and coiled-coil domains 1)
- ANK1 (ankyrin 1)
- TM4SF1 (transmembrane 4 L six family member 1)
- ANK2 (ankyrin 2)
- DICER1 (dicer 1, ribonuclease III)
- TICAM1 (TIR domain containing adaptor molecule 1)
- BECN1 (beclin 1)
- CCL22 (C-C motif chemokine ligand 22)
- CBLB (Cbl proto-oncogene B)
- CDK19 (cyclin dependent kinase 19)
- OR10J1 (olfactory receptor family 10 subfamily J member 1)
- DUSP3 (dual specificity phosphatase 3)
- CCDC25 (coiled-coil domain containing 25)

Gene set: CPD001 MCF7 6H-nocodazole-10.0
